Organism: Homo sapiens
Source: Enrichr library LINCS L1000 Chem Pert Consensus Sigs
Set type: genes differentially expressed after treatment with a drug or compound
Resource: https://maayanlab.cloud/sigcom-lincs/#/Download

Up-regulated or higher (250):
ABCA1, ABCG1, ACADM, ACKR3, ACSL4, ACTR2, ADA2, ADAMTS1, ADCY1, ADO, AHR, AKAP11, ALDH1A3, ALOX15, AMD1, AMPD3, ANG, ARHGAP29, ARMCX1, ARMCX2, ARRB2, AUTS2, BET1, BEX4, BICC1,
BSG, C5AR1, CA12, CCDC86, CCL13, CCL17, CCL2, CCND2, CD14, CD164, CD200, CD37, CD4, CD52, CD74, CD81, CFB, CFH, CITED2, CLEC4A, CLEC7A, COCH, COG5, COL15A1, COL4A5,
CPB1, CPE, CPM, CREB1, CREBL2, CRP, CTSS, CYB5R2, CYBB, CYCS, CYP27B1, DAB2, DAPK1, DCT, DDX21, DHDDS, DHRS9, DLD, DMXL2, DPYD, EFEMP1, EGR2, EHBP1, EXT1, F2RL1,
FABP5, FAR2, FBN2, FCGR2A, FCGR2B, FCGR2C, FGL2, FKBP1A, FN1, FNDC3A, FPR3, FRMD4B, FST, G0S2, GCA, GK, GNB2, GPNMB, GPR37, GPSM3, GPX3, GRB14, GSDME, GSTM3, HAL,
HDGFL3, HES1, HIPK1, HMGCS1, HNRNPH1, HSPA6, IGSF3, IL1RN, INSM1, IPO13, IPO5, IRF4, ITGAM, ITGB1BP1, KCTD12, KDM5D, KRT23, KYNU, LAMB1, LAPTM5, LPAR1, LPAR6, LSP1, LTBP1, LXN,
MAF, MAGEA3, MAP7, ME2, MLLT3, MMD, MMP10, MMP9, MOCOS, MS4A4A, MS4A6A, MYO1D, NAMPT, NAV2, NAV3, NBEA, NDUFA5, NME5, NOTCH1, NR4A2, NREP, NRIP1, NRP1, NVL, OXA1L,
P2RY13, PAX6, PDE9A, PER2, PER3, PFKM, PI3, PICALM, PIP, PITX1, PJA2, PKD2, PLIN1, PLK2, PNMA8A, PON3, PPP1CB, PPP1R1A, PRELID3B, PRKAR2B, PROM1, PTPRC, QKI, RAB25, RAD23B,
RARRES1, RARRES2, RCAN2, RCBTB2, RCHY1, RGS1, RIPK4, RNASE6, RND3, RPS4Y1, RRS1, RTN2, S100A11, S100A9, SAMSN1, SASH3, SCG5, SDC2, SELENOW, SERP1, SGCE, SGK1, SHTN1, SIRPA, SLC2A3,
SLC7A7, SLPI, SMARCA1, SMS, SNCA, SNX11, SOD2, SORT1, SPP1, SPRR1B, SPRR3, SPRY1, SPRY2, SSBP2, ST18, ST6GALNAC5, STAP2, STS, STXBP2, SUCLG2, SUN1, SYNGR2, TAGLN2, TFPI2, TGFB1,
TIMP1, TKT, TLR4, TMED7, TMEM168, TNC, TPCN1, TPD52L1, TREM1, TRMT5, TSPYL1, TYMP, UBE2D1, UBL3, UFM1, UGP2, VCAN, VNN1, VNN2, WFDC2, YWHAE, ZIC1, ZNF331, ZNF91, ZYX

Down-regulated or lower (242):
ABCA3, ABHD4, ACAT2, ACSF2, ACSL5, ACSL6, ACTA2, ADH5, AGR2, AKAP7, AKR1C3, AKR7A2, ALAS2, ALCAM, AMACR, AMDHD2, APBB2, AQP1, ARHGEF6, ARL4A, ASPSCR1, ASS1, BARD1, BIK, BIN1,
C1QTNF3, CADM1, CALU, CASP2, CAVIN1, CAVIN2, CCL5, CDC42EP4, CDK14, CHST11, CHST2, CIAO3, CKS2, CLEC2B, CLIC5, CNN1, CNPY2, COL11A1, COL4A2, COQ8A, CPA3, CREB3L1, CRYBG1, CST7, CTNNA2,
CTNND1, CTSE, CTSG, CTSW, CX3CL1, CXCR4, CYP4B1, DEFA5, DES, DIAPH2, DKK1, DNM1L, DNMBP, DPEP3, EFNB2, EIF2S3, EIF5, EIF5A, ELF4, EMP2, EPCAM, ESR1, FABP4, FCN3, FRZB,
GABRP, GALNT3, GATA2, GGT1, GNAI1, GNAS, GNLY, GPER1, GZMA, GZMB, GZMH, GZMK, HAT1, HBB, HEXA, HLA-B, HLA-F, HOPX, HOXA11, HOXC6, HSD17B6, IFI27, IFI35, IFI6, IFIT3,
IFT25, IGFBP4, IL1R1, ISG15, ITGA6, JCHAIN, KDM3A, KIAA0753, KLRC3, KLRK1, KRT15, KRT18, KRT19, KRT7, KRT8, LAMP5, LASP1, LDB2, LGALS3, LGR5, LIFR, LMOD1, LPCAT1, LRP4, LSS,
LY6D, MAPK13, MAST2, MCUR1, MFHAS1, MICAL2, MMP11, MMP7, MPPED2, MSX1, MT1E, MT1G, MT1H, MT1M, MT1X, MXRA7, MYBPC1, MYH11, MYLK, NCAM1, NDNF, NEDD9, NFATC3, NKG7, NQO2,
ODAM, OLFM4, OLFML3, PAN2, PCP4, PDLIM5, PFDN4, PGC, PHF11, PID1, PLAAT4, PLAC8, PLEKHM1, PLPP1, PPP1R13B, PRF1, PRKCA, PSAT1, PSMB9, PSMD4, PTK7, PTPN4, QPRT, RAB15, RASIP1,
RBMS1, REV1, REXO2, RGCC, RHBG, RNF43, RPL39L, S100A10, S100A2, S100P, SCGB1A1, SCGB2A2, SCRIB, SCUBE2, SEMA4C, SFTPA2, SFTPB, SFTPC, SFTPD, SLC16A1, SLC16A5, SLC39A8, SLC5A6, SLC7A11, SLCO1B3,
SMAD6, SMYD2, SORD, SOX9, SP100, SP140L, SPARCL1, SPOCK2, SPTBN1, SRC, ST6GALNAC2, STAR, STAT4, SULT1A1, SUV39H1, TAC1, TAGLN, TBX2, TBX3, TFF3, TGFBR2, TGFBR3, TIE1, TMEM100, TMEM131,
TMEM204, TNS3, TPP1, TPSAB1, TPSB2, TSPAN7, TXNDC9, UBAP2, UCHL1, USP7, UXS1, VEGFD, WT1, ZBTB16, ZBTB35, ZC3HAV1, ZNF652

Set: Temazepam
